Organism: Homo sapiens
Source: Harmonizome dataset Tahoe Therapeutics Tahoe 100M Perturbation Atlas
Set type: drug perturbation
Association: gene-drug perturbation associations by differential expression of gene following drug perturbation
Measurement: gene expression by RNA-seq

Increased expression (100):
GPRC5A, MT2A, NAV2, GAPDH, SMAD3, NDRG1, SERPINE1, PCBP2, SDK1, TGM2, SLC6A6, FLNB, VEGFA, HIVEP2, PFKP, FAM13A, EEF2, RPL3, UBR5, CA12, RUNX1, ZNRF1, RICTOR, UBA6, ESYT2,
GRB10, CABIN1, PDK3, NGLY1, FHIP1A, ZMIZ1, EGFR, DOCK5, ANGPTL4, HELZ, CHD1L, DAB2, FAM219A, EFNA5, MTSS1, FTL, LOXL2, GALNT18, BACE2, TNIP1, PPFIBP1, SEPTIN9, SRRM2, YEATS2, RHBDF2,
RPS19, PIAS2, GALNT2, ARRDC3, SHB, ENO2, MAFK, CEP250, ITPR1, ATP13A3, PARP8, HNRNPA1, AGAP1, MLPH, PELI1, PTPN14, MAP4K4, MYH9, HERC3, KDM7A, FAM20C, NOTCH2, TENT4A, MTR, CCNL1,
BNIP3, ZNF638, MYO1B, UACA, KCNMA1, TINAGL1, SETD5, ARFGAP1, PKM, RARB, AKAP13, MAST4, FOSL1, ANO6, GNPDA1, KDM6A, DOT1L, ADM, CNOT12, HUWE1, P4HA1, CCNY, ECE1, FAM120A, PLEKHA1

Decreased expression (100):
- CD55 (CD55 molecule (Cromer blood group))
- HSPA5 (heat shock protein family A (Hsp70) member 5)
- NAMPT (nicotinamide phosphoribosyltransferase)
- PTGS2 (prostaglandin-endoperoxide synthase 2)
- HSP90B1 (heat shock protein 90 beta family member 1)
- PDE4D (phosphodiesterase 4D)
- CXCL8 (C-X-C motif chemokine ligand 8)
- NCOA7 (nuclear receptor coactivator 7)
- CANX (calnexin)
- CD44 (CD44 molecule (IN blood group))
- NRG1 (neuregulin 1)
- HMGA2 (high mobility group AT-hook 2)
- SIPA1L1 (signal induced proliferation associated 1 like 1)
- LOX (lysyl oxidase)
- CSGALNACT1 (chondroitin sulfate N-acetylgalactosaminyltransferase 1)
- GLCCI1 (glucocorticoid induced 1)
- DPYD (dihydropyrimidine dehydrogenase)
- TAS2R14 (taste 2 receptor member 14)
- RAB1A (RAB1A, member RAS oncogene family)
- RBM39 (RNA binding motif protein 39)
- PSD3 (pleckstrin and Sec7 domain containing 3)
- IER3 (immediate early response 3)
- CYP1B1 (cytochrome P450 family 1 subfamily B member 1)
- ZNF804A (zinc finger protein 804A)
- ARIH1 (ariadne RBR E3 ubiquitin protein ligase 1)
- DST (dystonin)
- OSMR (oncostatin M receptor)
- IQGAP1 (IQ motif containing GTPase activating protein 1)
- RAI14 (retinoic acid induced 14)
- TMEM263 (transmembrane protein 263)
- BZW1 (basic leucine zipper and W2 domains 1)
- SEMA3A (semaphorin 3A)
- TFPI (tissue factor pathway inhibitor)
- COL12A1 (collagen type XII alpha 1 chain)
- PAPPA (pappalysin 1)
- MAP1B (microtubule associated protein 1B)
- NIPBL (NIPBL cohesin loading factor)
- EHBP1 (EH domain binding protein 1)
- VCL (vinculin)
- NHS (NHS actin remodeling regulator)
- SYT1 (synaptotagmin 1)
- GPC6 (glypican 6)
- SEC31A (SEC31 homolog A, COPII component)
- ABL2 (ABL proto-oncogene 2, non-receptor tyrosine kinase)
- NTN4 (netrin 4)
- CALU (calumenin)
- LMAN1 (lectin, mannose binding 1)
- PTMA (prothymosin alpha)
- STAT1 (signal transducer and activator of transcription 1)
- SLC7A11 (solute carrier family 7 member 11)
- ASH1L (ASH1 like histone lysine methyltransferase)
- TPST1 (tyrosylprotein sulfotransferase 1)
- STXBP5 (syntaxin binding protein 5)
- NRP1 (neuropilin 1)
- GFPT1 (glutamine--fructose-6-phosphate transaminase 1)
- PITPNC1 (phosphatidylinositol transfer protein cytoplasmic 1)
- RABGEF1 (RAB guanine nucleotide exchange factor 1)
- COXFA4L3 (cytochrome c oxidase associated subunit FA4L3)
- SYAP1 (synapse associated protein 1)
- TMSB10 (thymosin beta 10)
- VRK2 (VRK serine/threonine kinase 2)
- DDIT3 (DNA damage inducible transcript 3)
- SERPINE2 (serpin family E member 2)
- TMSB4X (thymosin beta 4 X-linked)
- CDK13 (cyclin dependent kinase 13)
- TBL1X (transducin beta like 1 X-linked)
- FN1 (fibronectin 1)
- MORF4L2 (mortality factor 4 like 2)
- RAP1B (RAP1B, member of RAS oncogene family)
- PARD3 (par-3 family cell polarity regulator)
- SOS1 (SOS Ras/Rac guanine nucleotide exchange factor 1)
- TRPS1 (transcriptional repressor GATA binding 1)
- ATM (ATM serine/threonine kinase)
- ARF1 (ARF GTPase 1)
- ANKRD17 (ankyrin repeat domain 17)
- PTPRK (protein tyrosine phosphatase receptor type K)
- ZMYND8 (zinc finger MYND-type containing 8)
- KYNU (kynureninase)
- ZSWIM6 (zinc finger SWIM-type containing 6)
- GLIS3 (GLIS family zinc finger 3)
- GNAS (GNAS complex locus)
- PID1 (phosphotyrosine interaction domain containing 1)
- SLC38A1 (solute carrier family 38 member 1)
- FTH1 (ferritin heavy chain 1)
- ARID4B (AT-rich interaction domain 4B)
- HERC4 (HECT and RLD domain containing E3 ubiquitin protein ligase 4)
- EXT1 (exostosin glycosyltransferase 1)
- TXNRD1 (thioredoxin reductase 1)
- EXOC6B (exocyst complex component 6B)
- MBD5 (methyl-CpG binding domain protein 5)
- AHNAK (AHNAK nucleoprotein)
- ANXA2 (annexin A2)
- ZC3H11A (zinc finger CCCH-type containing 11A)
- ETV6 (ETS variant transcription factor 6)
- JMJD1C (jumonji domain containing 1C)
- NAV3 (neuron navigator 3)
- BLZF1 (basic leucine zipper nuclear factor 1)
- TPT1 (tumor protein, translationally-controlled 1)
- YME1L1 (YME1 like 1 ATPase)
- SEC24A (SEC24 homolog A, COPII component)

Gene set: Fluvoxamine_NCI-H1792
Fluvoxamine perturbation in NCI-H1792 cell line (Tahoe Therapeutics)
